Organism: Homo sapiens
Source: Enrichr library LINCS L1000 Chem Pert
Set type: genes differentially expressed after treatment with a drug or compound
Resource: https://clue.io/

Up-regulated or higher (35):
GDI2 GNAQ ALDOB SLC27A3 NOSIP MAIP1 ACSF2 IFNA2 SNCA PRKAG2 CRTAP DICER1 APEH ERLIN1 CDH3 EPN2 CCL25 EPOR BTF3P11 PTK2B ASRGL1 ABCA1 C2CD5 ABI2 SMC1A
BCL2L14 CYP2W1 MELK CEP76 CDHR1 COL1A1 ADH5 APOOL JUN POLD4

Down-regulated or lower (14):
- ADAMTS7 (ADAM metallopeptidase with thrombospondin type 1 motif 7)
- AP2B1 (adaptor related protein complex 2 subunit beta 1)
- APOA1 (apolipoprotein A1)
- ATN1 (atrophin 1)
- BMP1 (bone morphogenetic protein 1)
- CALU (calumenin)
- CHRNA4 (cholinergic receptor nicotinic alpha 4 subunit)
- CNOT4 (CCR4-NOT transcription complex subunit 4)
- EPRS1 (glutamyl-prolyl-tRNA synthetase 1)
- FXYD5 (FXYD domain containing ion transport regulator 5)
- ITGB4 (integrin subunit beta 4)
- JMJD6 (jumonji domain containing 6, arginine demethylase and lysine hydroxylase)
- RNH1 (ribonuclease/angiogenin inhibitor 1)
- SATB1 (SATB homeobox 1)

Set: CPC002 PC3 24H-ski ii-10.0
